Organism: Rattus norvegicus
Source: Enrichr library DrugMatrix
Set type: genes differentially expressed in rat or human cells and tissues after a compound
Resource: https://ntp.niehs.nih.gov/drugmatrix/

Up-regulated or higher (327):
Aadac, Abhd14b, Abtb2, Acaa1b, Acaa2, Acad8, Acadm, Acadvl, Acsl4, Acsm2, Adamts1, Adipor2, Adora3, Adprs, Agxt2, Ahcy, Akr1c14, Akr1d1, Alad, Alb, Aldh3a2, Ammecr1l, Anpep, Apoa1, Apoa5,
Apoc1, Araf, Arf4, Arl8b, Asgr1, Asgr2, Asic3, Tat, Atp13a1, Atp1b1, Atp5mc3, Atp6ap2, Atp6v0b, Atp6v1c1, Avpr1a, Baat, Babam2, Banf1, Bri3, Bsg, C1qa, C1qc, C4bpa, C5h1orf50, C9,
Ca3, Capn15, Ccl6, Cd14, Cd53, Cd99l2, Cdc42ep4, Cdc50a, Cdh1, Cdk11bl1, Cdo1, Cept1, Ces1c, Chmp5, Chst10, Cisd1, Clec4f, Clk4, Clp1, Clpx, Cmc1, Cnppd1, Col18a1, Cope, Cops9,
Cox14, Cp, Cpn1, Cpt1a, Crem, Crot, Csad, Cth, Ctsl, Ctss, Cul3, Cxcl1, Cyb5a, Cyp2c22, Cyp2c6, Cyp3a18, Cyp51, Dapk1, Ddc, Ddx6, Decr1, Dio1, Dnaja2, Dnajb9, Dpp7,
Dpyd, Dpys, Dram2, Dusp7, Ei24, Eif2s1, Eif4a1, Eif5, Emc3, Enpp2, Erlin1, F10, F5, Faap24, Fabp7, Fads2, Fam98a, Fcna, Fmo3, Fmo5, Gabarap, Gadd45a, Gc, Gck, Gda,
Gdi2, Ghdc, Glod5, Glul, Glyatl2, Gpat4, Grhpr, Grpel1, Gsr, Gsta2, Gstt3, Hacl1, Hadhb, Hao2, Herpud1, Hexa, Hmga2, Hmgcr, Hmox1, Hnrnpk, Hsd17b6, HSD3B, Hspa8, Htra1, Ibsp,
Idi1, Inhbe, Inmt, Irf2bpl, Itih4, Itm2c, Itpa, Ivns1abp, Kansl1l, Kcna2, Khk, Kiaa1191, Klf9, Pnp, Kti12, Lamp1, Lamtor2, LOC100910973, Lrp1, Lurap1l, Lypla2, Macrod1, Macroh2a1, Maf, Mag,
Map2k5, Marchf6, Mat1a, Mbl1, Med1, Mfsd2a, Mgat3, Mmp2, Mrpl16, Mrpl17, Mrpl28, Mrpl43, Mrpl50, Mrps7, Msmo1, Msrb1, Nap1l4, Ncln, Ndufa5, Ndufb11, Nedd8, Nipsnap1, Nipsnap3a, Nlgn2, Npc2,
Nptxr, Nr1i2, Nudt4, Oas1k, Osbpl9, Pah, Papss1, Pcca, Pck1, Pecr, Pemt, Pfdn5, Pfkfb1, Pgrmc1, Phb2, Pigr, Pigu, Pkdcc, Plac8, Plekhf1, Plg, Pnpla2, Pole4, Polg2, Popdc2,
Ppa1, Ppp1ca, Ppp1cb, Ppp2r1b, Prelid1, Proc, Prps1, Psma5, Psma6, Psmd3, Psme1, Psme4, Puf60, Pxmp4, Rab11a, Rarres2, Rdh16, Retreg1, Retsat, RGD1563521, RGD1564906, Rita1, Rnd2, Rnf128, Rnf139,
Rpl39, Rpl6, RT1-Da, S100b, Sar1b, Sc5d, Scn4a, Scp2, Sds, Sec11a, Selenof, Selenop, Selenow, Serpina3c, Serpina3n, Serpind1, Sert1, Sf3b2, Slc10a1, Slc2a2, Slc39a8, Slc40a1, Slc6a13, Sltm, Smad5,
Smagp, Smim14, Snx3, Snx5, Sparcl1, Spp2, Stt3b, Sub1, Sult1e1, Tacr1, Tcp1, Timcc, Timm13, Timm23, Timm8a1, Tm9sf2, Tmed7, Tmem14c, Tmem176a, Tmem256, Tmt1a, Tns1, Tob2, Tollip, Tpp1,
Tprg1l, Tram1, Tsku, Tspan12, Ttc1, Txnip, Tyrobp, Uba2, Ube2b, Ube2g2, Ube2l6, Ubl3, UGT1A6, Unc50, Uso1, Usp18, Usp2, Vdac2, Vmp1, Vps51, Wdr11, Xirp1, Yipf1, Zfand6, Zfhx4,
Zfp189, Zfp354a

Down-regulated or lower (273):
Otc, Mrps16, Paxx, Fabp1, Acss2, Ndufs2, Depp1, Enpp3, Nfe2l2, Ybx1, Ndufb10, Lamp2, Psmb4, Apcs, Vtn, Bkgd, Hmgn1, Pabir1, Nsdhl, Rpl10a, RGD1561181, Pgap6, Atp5mf, Napa, Osgin1,
Gclc, Itih3, Atp5f1a, Psmb2, Cd302, Slc25a25, Perp, Srd5a1, Acads, Tmbim6, Psmg1, Etfb, Hp, Reep6, Sdhb, Cyp3a23-3a1, Rpl29, Hsbp1, Ndufa3, Hacd2, Prdx2, Uqcrc2, Atp5f1c, Pccb, Mpc1,
Mrfap1, Sult2a1, Swi5, Agt, Gckr, Tmem205, SULT1C1, Ephx1, Id2, Urah, Echs1, Pxmp2, Rpsa, Pacc1, Anapc2, Fbp1, Abcb11, Cyp2e1, Hspb3, Ndufb7, Mrpl41, Adtrp, Atp5pb, Serpina3m, Rps6,
Shfl, Rbm8a, Pdia3, Mst1, Gclm, Iah1, C5l1, Mrpl9, Ndufs7, Rpl23, C13h1orf115, Aadat, Sod1, Prdx4, Copb2, Rnls, Rps5, Fetub, Oaf, Eef1g, Slc19a2, Stac3, Atp5po, Rbp1, Slpi,
Acly, Pklr, Eci3, Cxcl12, Copa, Cyp2a2, Lrpprc, Pon1, Ndufv2, Rps11, Cuta, Sparc, Stard10, Ninj1, Rnf130, Lipc, Pts, Cdc42, Tubb4b, Acy1, Nr1h4, P4hb, Acox1, Tmem97, Ctsc,
Bud31, Upb1, Rdh7, Ndfip1, Vdac3, CES5, Prph, Ndufb8, Mrps35, Ang, Acsl1, G0s2, Sdc2, Fgb, Aif1, Cavin3, Vkorc1, Sqor, Rpl10, Pth2r, Rcbtb2, Acox2, Serpina10, Cycs, Azgp1,
Prodh2, Bckdhb, Cpb2, Nudt7, Ppp1r3c, Tsc22d1, Nme2, Cyp2c11, Oxa1l, Fam162a, Rnf10, G6pc1, Ciao2a, Tmem150a, Sdhd, Apoe, Esd, Alas2, Sult1a1, Auh, Kmo, Rpl32, Peli1, Manf, Wfdc2,
Slc22a18, Orm1, Kank1, Cox5a, Gamt, Nedd4, Eef1b2, Hal, Os9, Cops6, Arg1, Fahd2a, Mrpl27, Rps10, St3gal6, Fah, Bach1, Kynu, Chpt1, Rnase4, Micos10, Tm4sf4, Abcc6, Ldhal1, C18h18orf32,
Hspe1, C7h8orf82, Slco1a1, Srsf5, Cox7b, Wdr83os, Prdx1, Fh, Mrps18b, Nrep, C3, Tst, Psmb3, Slc25a3, Adh1c, Rps20, Uqcrh, Comt, Masp2, Rps19, Hrg, Rida, Use1, Mtarc1, Calm2,
Hsd17b10, Fasn, As3mt, Mif, Zfp36l1, Myh9, Cyp4f6, Park7, Slc37a4, Atp5mc2, Secisbp2l, Gstm1, Cfi, Rps3a, Nr1h3, Rps8, Mrpl30, Cyp2f4, Ugp2, Fbxw5, Acyp1, Pc, Prkd3, Ppif, Ndufb5,
Tnfaip1, Akr1a1, Acta2, Cideb, Tspan31, Cyp7a1, Ldha, Atp5mc1, Lcat, Pdia4, Suclg1, Apoa2, Xpo7, Taldo1, Mgst1, Kdelr1, Rab38, Stmp1, Tpt1, Ndufaf8, C4bpb, Hspa5, LOC120101643

Gene set: Lead (II) Acetate-600 mg/kg in Saline-Rat-Liver-1d
